Set: Chaetocin Mediated Profile Gbm GSE126462 1
Species: Homo sapiens
Database: Enrichr library RNAseq Automatic GEO Signatures Human
Study: GSE126462
Set type: genes differentially expressed between conditions of a GEO RNA-seq study

Up-regulated or higher (250):
ABCA12 AC011330.5 AC073333.1 ACSL6 ADCYAP1R1 AFP AL135787.1 AL137860.1 ALAS1 ALDH16A1 ANKRD13B APOBEC3B APOLD1 ARHGAP9 ARL14 ARL14EPL ASF1B ATF3 ATP6V0D2 BCL2L11 BCL2L2-PABPN1 BICDL1 BRI3BP C2orf78 C3orf80
C9orf43 CA2 CACNA1E CBX7 CCDC162P CCNE1 CCNE2 CD163 CD300C CD53 CDC25C CDCA5 CDK1 CFAP54 CGB8 CH17-431G21.1 CLCF1 CLDN6 CRHR1 CTB-60B18.17 CTD-2021K4.1 CTDSPL CUBN CYP19A1 CYP24A1
CYSRT1 DCK DCP2 DCT DEPDC7 DGCR8 DHRS3 DLX1 DNAH12 DNAH17 DNAH3 E2F1 E2F2 E2F8 EDNRB EFCAB7 ENKUR ENO3 ESCO2 EZH2 FAM111B FAM157A FAM184A FAM89B FBXO43
FCER1G FGFR4 FOLR3 FRAS1 GAB3 GCLM GLRA3 GNG4 GPR19 GPR63 GRAMD4 GRM1 GUCY2C H2AC19 H2AX H4C15 HMGB2 HMOX1 HRNR HSPA1B HSPA2 HTRA3 IDO1 IGFN1 IGHG4
IL33R IL34 IL5 ING1 IQCB1 IRF7 ISG15 ISOC1 ITGAM ITGB6 JUND KDM6B KLHL1 KLHL2 KLHL36 KRT10-AS1 KRT32 LCP1 LEF1 LRRC57 LRRCC1 LY6K LYPD6 MAFG MAPK8IP2
MATK MDM2 MEIG1 MLC1 MMD MND1 MPZ MREG MTTP MYBL2 MYBPC1 MYOM2 MYT1 NBPF25P NCAN NDC80 NDUFC2-KCTD14 NEIL3 NEK7 NEURL1B NLRP5 NOX5 NQO1 NRCAM NUSAP1
ORC6 OTOA PARD6G PAX6 PCNPP3 PEAR1 PGR PHF10 PIK3C2G PIK3CG PIR PJVK PLA2G4B PLA2G4C PNPLA2 POTEF PPP1R14C PRH1 PROM1 PRSS55 PSG2 PSG7 PTGES PTGR1 RAB11FIP3
RARG RDH10 RECQL4 RELN RFLNB RGCC RGS6 RHBDL3 RNF224 RP1-152L7.5 RP11-206L10.2 RP11-326A19.5 RP11-611O2.3 RP11-766F14.2 RP5-1022E24.6 RPLP0P2 RPS6KL1 RRM2 RUMY1 RUMY2 SAPCD2 SCML1 SCNN1D SEMA6C SERPINB4
SH2B1 SH3TC2 SLC12A8 SLC34A3 SLC39A3 SLC3A2 SLC43A2 SLC67A2 SLC7A11 SMIM13 SORCS1 SPC25 SPIN4 SPINK1 SRD5A2 STAG3L1 STMN4 STOX2 SUPT20HL2 TESK1 TEX14 TFEC THBD TMEM11 TMEM170A
TMEM191B TMEM41B TMPOP2 TMPRSS11E TNFRSF8 TNIP3 TP53INP1 TPI1P2 TPRKB TRIM16L TRIM55 TSGA10 TSPYL2 TTN TUBB3 TXNRD1 UGDH UNKL UPP1 VAMP1 ZBTB18 ZFTA ZNF385B ZNF560 ZNF678

Down-regulated or lower (250):
TENM3, CAMKK1, TUBA1A, SLC2A3, ALCAM, LRRC37A, DCBLD1, C2CD2, SEL1L, FAM114A1, SLC1A3, POTEJ, ADAMTS12, PDCD1LG2, DOP1B, CACNA2D1, NAV1, CC2D2A, DPYD, TMBIM1, ABRAXAS1, EMC1, ARG2, SMARCA1, ITGA11,
SERPINH1, HEG1, SLC25A12, F2R, SBF2, SLC22A23, LGR4, NAMPTP1, MICAL2, PTPRK, PDGFRB, BCAR3, TRPS1, ADAMTS3, SEC24D, NDP, TENM4, ARHGAP18, FMNL3, ATP2B4, PADI3, RNF112, PLCB4, SFRP2, SPRED3,
SGCD, SPTLC3, PCDHGC5, SYNC, EFEMP1, VAV3, GPC6, SSC5D, MMS19, ARID5B, CELSR1, CTC-398G3.6, CPA4, DUSP4, PSD3, COG2, RP11-724O16.1, LAMC1, MACF1, GOPC, PDZRN3, P3H4, NFIX, MT1F, AHNAK,
LIMA1, ENPP1, GBP2, DSEL, ZBTB38, RNF24, LRRN3, EGFR, SIGLEC15, DDR2, CAMK4, EDEM3, DESI1, DAB2, SLC16A2, ALPK2, LPIN1, SLITRK5, MANBA, MAP1A, WLS, KLF12, VPS35L, DCBLD2, PER2,
ANK2, MEST, TNS1, C1GALT1, ANGPTL2, CDH11, IL6ST, NHS, ZMYM3, ENC1, CSMD2, DSG2, POGLUT1, PCDHGC3, GALNT10, RP3-403A15.5, MAML2, VAT1L, RPL22L1, NMNAT2, EDIL3, CRIM1, CHI3L1, SEL1L3, TMEM43,
LDLR, COL6A3, CTIF, NEK3, CPEB2, MT1E, ITFG1, ARHGEF6, CADPS, SLC5A3, SCRN1, UACA, ITPR1, ITGA5, PIGS, TIMP2, SHC3, DARS2, ADCY8, TAB2, ZNF512B, CEP170, PHLDB2, BTN3A3, MYOF,
GPD1L, GALNT5, GJA1, SEMA7A, PIK3CD, MYLK, CUL4B, CEMIP, SV2A, ABCA1, ARHGAP28, SPRY4, PRSS23, CCDC9B, B4GALT1, NTNG1, OLFML2A, NECTIN3, PTK7, CORO2B, PRKCA, LILRB3, PNMA2, MMP16, F2RL1,
CYLD, STEAP3, MCTP2, KIAA1549L, USP53, JAG1, RAB27B, RP11-507K12.1, MAN1A1, ITGA3, ANO8, PALMD, KCNN4, CCDC50, BTN3A1, SLC39A14, CSPG4, DNM1, ATP5F1AP2, HSPA5, SLC16A7, INF2, AHR, IL31RA, ATF6,
IGF2BP3, ECE1, COL7A1, TBC1D19, IRF2BPL, PYGB, RASA1, TMEM100, ARHGEF3, BMPR2, EHBP1, NEGR1, ADGRG1, SCFD2, MAGED1, NRP1, TENM2, LAMB1, PAPPA, H2AC18, GALNT7, ADAM10, CYP1B1, MAN2A1, OGT,
CRYBG1, NRG2, OSMR, SEMA5A, FRMD5, MMP14, AXL, GUCY1B1, MRTFB, JADE2, ADAM12, SVIL, VCAN, CSGALNACT1, BNC2, SAMD9L, ITGA10, DYNC2I1, BICC1, DLC1, ZNF385D, ITGA2, FNDC3B, SEMA3C, ANXA8
